Organism: Homo sapiens
Source: Enrichr library HDSigDB Human 2021
Set type: gene signatures collected for Huntington's disease research
Resource: https://www.hdinhd.org/

Genes (429):
FZD7, P3H1, CCL7, CLEC4D, CD72, LILRA4, DGCR6L, ZBTB10, MARCHF3, LILRB1, DVL3, TNFSF13B, S100A6, KIAA1143, NKTR, AKAP8, H4C6, EPOR, PHF11, HES7, PLEKHG5, H2AC8, TMC8, TUBA4A, LRRC2,
TGFBR1, SELPLG, ITGAX, LILRA3, PDE2A, HCCS, SH3BGRL2, RNF144B, SLC45A3, RARA, GNAZ, CD36, MS4A4E, SNX13, ZFHX3, AKR1B10, CFP, CLTA, VPS13B, SYNE4, TAF1D, SIRPG, FCN1, MT-ATP8, RXRG,
MS4A6A, ZNF408, EP400, S100A11, H4C2, CCN1, FABP3, MARVELD1, ASS1, LTB4R2, TNFRSF14, EPS8, H4C11, RNASE2, CD22, NKD2, CXCL11, HAVCR2, PHTF1, H4C5, MDFI, SLC6A16, SMARCB1, CCL3L1, AMOTL2,
PEBP1, FAHD1, VWA5A, NAALAD2, SFI1, CTSS, SPRING1, EPRS1, CTNND1, RRAS2, HEXB, CERS4, GLRX3, KCTD12, MLYCD, KRTAP10-4, CLEC10A, PCDH1, ABHD1, SEC61A1, ORAI1, CLEC6A, CYTIP, ETFBKMT, CCL2,
H4C8, CA2, FAM177A1, LILRA6, KRTAP10-11, PKIB, FOLR2, PAPOLA, CKMT1B, H4C16, CD4, UCP3, COX4I2, KRTAP10-1, CEP162, H2AC4, LYVE1, CD274, MS4A7, TMEM54, CD180, SCN8A, PADI2, FCGR1A, CCR6,
ILDR2, ATP5PO, MPC2, CDHR2, GTF2H5, VEGFA, FAT2, CXCL3, ITGA6, ELP4, CD3E, OGFOD1, CALY, OAS2, LILRB2, HES1, SASH1, RPL32, SPRED2, BRDT, CSRNP3, FLOT2, ZHX1, RAPSN, HHAT,
ST14, MS4A6E, BMP2, TNFSF9, IFITM3, GPR37L1, PF4V1, PLA2G2D, CCL3L3, TARS2, EHD4, CACNA2D2, ZFP36, MCC, FOXN3, KRT79, CAPN11, DNAJB1, MAP9, KDR, MNDA, PLXNA4, CD244, HDAC9, BUD23,
SMIM31, CPLX1, KRTAP10-5, CELF4, CRABP2, FBLIM1, LILRA1, EEF1A1, TNFSF12-TNFSF13, FTSJ1, GDA, RDH10, ITGB7, COQ10B, SERTAD2, DCLRE1C, EXOSC2, SEC24B, TEX44, KCNQ1OT1, LYZ, RPS9, MAP10, CD74, NSA2,
SERINC3, SH3BGRL, ZFAND6, TH, INTS3, CLEC4A, H4C1, HLA-DQA2, FGD4, ANG, H4C4, EEF1A1P5, H4C15, CXCL2, CCL24, DHX57, CHTF8, PTS, NOD2, HBEGF, AREL1, CXCL1, ARHGDIB, OR4A8, KRTAP10-6,
RBP3, TCEAL9, HCAR3, GPX3, ZFP30, DAB2, DDRGK1, KCNJ12, APOE, RPN1, TPSAB1, POMC, CXCR4, UNC119, THY1, CAPG, CADM1, MRPS14, ZNF791, CACNA1S, PIK3C2A, SIRPB1, SIRPA, REPS2, DGCR6,
LY9, IFITM2, SSTR5, PPP1R3B, HBS1L, CUTALP, SLC14A1, INF2, RDH12, LILRB5, KLK8, PVT1, ODC1, NR5A1, CKMT1A, TNFSF12, KRTAP10-8, FCN2, ARHGAP26, JUND, CD28, SNRPD1, HEBP1, SIM2, CREB5,
BIN1, FCGR1BP, NHSL2, NRTN, MAGEH1, FBXO39, RMND1, ECI2, CHST1, KRTAP10-2, RRM1, TPSB2, SNRPC, MKNK1, DLEC1, ST8SIA4, GXYLT2, H4C14, CYP46A1, CP, RILP, KHSRP, SLPI, CCL18, MYO18B,
MAPT, PBLD, COX6A2, APC2, CD68, AKR1B15, ZNF653, PIK3CD, KRTAP10-3, TMEM91, H4C9, ZNF607, OR4A5, MYO5A, MYDGF, MRC1, SDSL, BAALC, SPRYD3, IFITM1, NPR2, HCAR2, URB2, PDE6G, SLC28A1,
PF4, FHL3, SYCP3, ANP32CP, F13A1, SPIC, PCBP3, ITGA4, KRTAP10-12, XYLB, HLA-DQA1, MS4A4A, ARL4D, RPS20, GAS5, DOCK3, H4C12, B3GALNT1, PDCD1, FAT3, P2RY12, PIGT, MARCHF9, ANP32A, CXCR3,
ARSB, CMTM4, ACAD10, NT5C, BFAR, PLBD1, IL1A, GPRC5C, BTG1, FHL5, RNASE3, DNASE2, PROCR, MAFB, KRTAP10-9, KMO, ABRACL, KCNJ18, PLAC8, IL17D, BRD4, PEX14, ZNF628, EPN3, KRTAP10-10,
PSD3, TET1, DERPC, TULP2, MYH14, ANKS6, LRG1, SELENOP, TNFAIP2, SIAH2, PYHIN1, ZCRB1, DPP3, APLP1, IL1R2, PRR7, GRAMD1A, KCP, C2, RNF216, H4C13, H4C3, BIN2, ANP32D, FOLR3,
MT-ND2, TFRC, RUVBL2, PLA2G7, PTCH2, SEMA4B, KCNMB4, CST7, ARL5C, TMSB4X, CCL3, TMED5, EPS8L1, CRLF2, ICAM1, GAB3, EHMT1, SEC63, MEAK7, GZMA, CSF1R, FAM219A, LILRA2, SDC3, SMYD1,
ARSG, MT-CO1, KDM5A, POU1F1

Gene list: Genes Changed In Aged Vs Young Microglia PMID23954174
Study: PMID:23954174
